Gene list: Erythromycin-1500 mg/kg in CMC-Rat-Kidney-1d
Species: Rattus norvegicus
Database: Enrichr library DrugMatrix
Set type: genes differentially expressed in rat or human cells and tissues after a compound
Resource: https://ntp.niehs.nih.gov/drugmatrix/

Up-regulated or higher (292):
Abhd14a, Abhd14b, Acaa2, Acadvl, Acsm2, Adamts1, Add3, Adh1c, Adora3, Agpat1, Akr7a3, Alas2, Alb, Aldh16a1, Apoa2, Apoc1, Apoe, Araf, Asxl1, Atp5f1c, Atp5f1d, Atp5mc3, Atp6v0b, Atp6v1c1, Atrnl1,
Baat, Bach1, Banf1, Bcr, Bdh2, Bnip3l, Brd2, Bsg, Btbd2, Btg2, C13h1orf115, Calml4, Capn15, Ccnt2, Cd74, Cdc42, Cebpd, Chd3, Chd4, Chst10, Ciapin1, Cideb, Cisd1, Clcn1, Cmbl,
Cndp1, Cnpy3, Coa5, Cops6, Cops9, Cotl1, Cpne3, Cpt1a, Crat, Crb3, Creg1, Cryz, Csde1, Ctdsp1, Ctsl, Cuta, Cxxc5, Cyp2c6, Cyp3a18, Cyp4a8, Dapk1, Ddc, Ddx24, Ddx6, Degs1,
Depp1, Dgkg, Dlc1, Dnpep, Dpp7, Dus1l, Dusp2, Eef2, Eif5, Eps8, Espn, Ethe1, Fbp1, Fcf1, Fcgrt, Fmo1, Folr1, Fos, Furin, Fxyd2, G0s2, G6pc1, Gal, Galnt2, Gatad2b,
Gc, Gclc, Gem, Ghdc, Glb1, Glmp, Glod5, Glul, Gnb1, Gpx3, Grhpr, Gss, Gsta2, Gstm1, Gsta3, Gucy1b2, Haao, Hadh, Hand1, Hcfc1r1, Herpud1, HIST1H4B, Hmga2, Hp, Hpn, Hrg,
Hspa5, Hspa8, Igsf11, Inhbe, Ip6k1, Isg20l1, Jun, Jup, Kat5, Kcna2, Kgd4, Khk, Klf9, Lamtor1, Larp4b, Lgals3bp, Lman1, LOC302085, LOC682217, Lrp6, Lrpap1, Ltbp4, Macrod1, Maf, Maf1,
Mag, Marchf6, Mbd3, Med1, Med25, Mgll, Mmp2, Mmp9, Mpp1, Mrpl10, Mrpl16, Mrps11, Mrps25, Mrps5, Msrb1, Mtarc2, Nat8f3, Ncln, Ndel1, Ndufa3, Ndufb8, Ndufs7, Nlgn2, Nptxr, Nr1h4,
Nr2f2, Nrep, Nsmaf, Ntmt1, Oplah, Pabir1, Pah, Palm2akap2, Papss1, Pcbp4, Pck1, Pecr, Per1, Pgap6, Pias1, Pkd2, Plac8, Plbd2, Plcg1, Plpp3, Pmm2, Popdc2, Ppp4r3a, Prdx1, Proc,
Prodh2, Prph, Psmd11, Psmd13, Psmd3, Ptcd3, Ptpa, Ptpn23, Ptprj, Pts, Pttg1ip, Puf60, Pxmp4, Rai14, Rarres2, Rdh16, RGD1563521, RGD1564906, Rhoc, Rin2, Rnf5, Rpl6, Rps11, Rps17, Rps3a,
Rrp7a, RT1-Da, Rtl8a, Sars1, Sat2, Scn4a, Sdhb, Serpina3c, Sert1, Sf3b2, Sft2d1, Sgta, Slc16a1, Slc17a5, Slc19a1, Slc22a1, Slc22a18, Slc22a2, Slc25a25, Slc25a30, Slc25a45, Slc38a3, Slc4a4, Slc6a18, Slc7a7,
Smagp, Spats2, Sptbn1, Src, Srrm1, Sult1e1, Tacr1, Tcea3, Tff3, Thnsl2, Tmem134, Tmem147, Tmem176a, Tmem252, Tmem51, Tnf, Tns1, Tob2, Tpcn1, Tpt1, Trappc1, Trim28, Tsc22d1, Tsc22d4, Tst,
Tubb4b, Txnip, Uap1l1, Ugdh, UGT1A6, Usp2, Vegfa, Vps25, Vps51, Wbp2, Wdr83os, Xylb, Ypel3, Zfp36, Zfp36l1, Zfp36l2

Down-regulated or lower (308):
Aadat, Abhd17c, Acadl, Acadm, Acads, Acss2, Actr10, Adi1, Adss2, Ahcy, Ak3, Ak4, Akr1b1, Aldh6a1, Ankrd10, Ankrd13c, Anp32e, Anpep, Anxa1, Anxa5, Apcs, Apoo, Arf4, Arf5, Arl2bp,
Arl6ip5, Aspa, Atp5mf, Atp5pb, Atp5po, Atp6ap2, Atp6v0e2, Atp6v1a, Babam2, Bckdhb, Bkgd, Bpnt1, Bri3, Btbd1, Bzw1, C10h5orf15, C13h1orf116, C17h6orf62-ps1, Calb1, Calm2, Calm3, Canx, Cavin1, Ccni, Cd48,
Cd63, Cdc50a, Cdh1, Cdo1, Cela1, Chchd3, Chmp5, Chpt1, Clcnka, Clpx, Clta, Cltc, Cltrn, Cmpk1, Comt, Cops2, Cox5a, Cox7b, Cryab, Crym, Cs, Cth, Ctnnal1, Cwc27, Cyb5b,
Cycs, Dcn, Defb1, Dek, Dhtkd1, Dio1, Dnaja2, Dpp4, Dstn, Dusp3, Dusp7, Echdc1, Echs1, Efr3a, Egf, Ehhadh, Ei24, Eif4g2, Epcam, Etnk1, Ezr, Faap24, Fahd1, Fahd2a, Fbxl5,
Fhl1, Fmc1, Fth1, G3bp2, Gabarap, Gatm, Gbe1, Gclm, Gdi2, Glyr1, Gpm6a, Grpel1, Gstp1, Gstt3, H1f0, Hadhb, Hexa, Hibadh, Hmgb1, Hmgn1, Hmgn3, Hnmt, Hnrnpa1, Hnrnpf, Hnrnpk,
Hnrnpm, Hprt1, Hsbp1, Hspa4, Hspe1, Ibsp, Igfbp5, Immt, Inmt, Itgb1, Itm2c, Ivd, Ivns1abp, Kank1, Kiaa1191, Klc1, Lactb2, Lamp1, Ldha, Ldhal1, Lmbrd1, LOC103690178, LOC685548, LOC690109, Lrp2,
Lyplal1, Lyz2, Macroh2a1, Map2k1, Map4k3, Mat2b, Mccc1, Mdh2, Mgat4b, Micos10, Mpc1, Mrfap1, Msl3, Msmo1, Mtmr6, Nap1l4, Ndfip1, Ndrg1, Ndufa5, Ndufb10, Ndufb5, Ndufb7, Ndufv2, Nedd8, Cbfb,
Nit1, Nme2, Nnt, Npc2, Npm1, Nptn, Nr0b2, Nudt4, Nudt7, Ogt, Osbpl9, Ostf1, Pawr, Pccb, Pcolce, Pdcd6ip, Pdia3, Pfdn5, Pgam1, Pgk1, Pgrmc1, Picalm, Plekhb2, Plod2, Plpbp,
Pmpca, Pnrc2, Pole4, Pon2, Ppfibp1, Ppm1b, Ppp1cb, Ppp1cc, Ppp1r18, Ppp1r1a, Ppp2cb, Prps1, Psat1, Psma1, Psph, Ptpn11, Rab11a, Rab17, Rack1, Ran, Ranbp1, Rbis, Rbm39, Rfk, Rheb,
Rhoa, Rida, Rnf7, Rnps1, Rpl10, Rpl10a, Rpl12, Rpl21, Rpl23, Rpl32, Rpl39, Rps10, Rps20, Rps6, Rpsa, S100a16, S100a4, Scamp1, Sdcbp, Sdhd, Sec11a, Sec11c, Selenof, Selenop, Sephs1,
Sephs2, Serp1, Skap2, Slc22a12, Slc25a3, Slc35b3, Slc3a1, Slc44a4, Slc7a12, Snrpel1, Snx5, Sod2, Sostdc1, Sparc, Spp1, Srsf11, Stard7, Stx7, Sub1, Suclg1, Sult1c2a, Swi5, Sypl1, Tagln2, Tfrc,
Tgoln2, Timm10, Tm9sf2, Tmbim6, Tmed10, Tmed2, Tmed7, Tmed9, Tmem14c, Tmem183a, Tmem256, Tmem65, Tmlhe, Tomm20, Tram1, Tspan3, Txn1, Txndc15, Uba2, Ube2z, Ugp2, Uqcrc2, Uqcrh, Urod, Uso1,
Vdac2, Vdac3, Wdr13, Wls, Wsb2, Zc3h15-ps3, Zfand6, Zfp638
